RNF167
Homo sapiens, CM4AI KOLF21J CRISPRi Gene Perturbation Atlas, Harmonizome

Up-regulated genes (224):
LOC124906010, SLC38A3, GNRH1, CNBP, GBP6, KIF4B, TNFSF15, ECSCR, CLIP4, LRRC24, AGBL4, FRMPD1, CABP2, ECM1, RPS24, SAXO1, FABP5, OLIG3, P2RY14, WDR33, NANOS2, SH2D1A, LGALS12, FAM186A, LMOD3,
RAB37, PGLYRP2, BOLA3, SHROOM1, OSTN, CD6, SIX1, NMRK2, SLC10A5, NPAP1, GNG12, THOP1, PDLIM3, FOXN1, CXCR6, AP5S1, PGBDF, DNASE1L2, PROX2, ROPN1, THBD, APOL3, PRSS54, MAP3K19, MAP1LC3B,
MLC1, CXCL16, BSPRY, ATP5MC3, UBE2D4, GYS2, CFAP276, DRC5, YBX3, DNASE1L3, DHX57, TPTE, HTR1D, RSPO1, RPS27A, SIAH3, KCNH1, OASL, ALDOB, FMO2, IMP3, ISG20, SCARF1, RGS11, CNGB1,
SIRAL1, GTPBP4, PXT1, OR2AG1, KCNA2, COMMD5, GPX8, DHH, DSPP, FOXB2, SLC6A12, NUTM2A, KCNN4, NOVA1, POU3F2, MBD3L3, MS4A4E, ZBED6, FLACC1, CYP27B1, BTN1A1, LHX9, ZNF804A, UCN, NEK3,
CRYAA, CSF1R, CPSF4L, STK10, PTGER3, MR1, UBE2J1, DMRTC1, SPOCK2, PTGDR, PQBP1, DNAH1, ADRB3, CACNA2D4, PTCRA, TARM1, AIPL1, IL3, MISO1, MCM7, EFCAB12, ASCL3, OR1B1, PCDHGB2, TRIM33,
SMIM22, BST2, SPATA31A1, ITLN2, TTLL13, EMILIN1, GP1BB, ANXA1, RAB5C, ARMC1, UGT1A8, BPIFB1, B4GALT4, NUTM2B, CD19, FOXC1, PRDM12, GRAPL, COMP, OR51B5, CPLX4, BOD1, GAGE10, SERPINB4, C17orf113,
EMP2, SHD, ZEB1, CYBB, FGD2, KNG1, RBBP8NL, C3AR1, PAPOLB, TPH1, RBM20, SPTBN5, HAMP, MT1E, UCHL3, PPDPFL, C1orf54, RPL19, IL27, BEX3, HEPN1, GCSH, RHOBTB1, FBXW2, PGAM5,
SLC9C2, KLK15, MKX, FPR1, IFIT1B, CCT3, LRRC15, FOLR1, LTB, NLRP10, TRPA1, CD101, LY6G5C, IDO2, PAX5, XBP1, SLC52A1, ELOB, INHBC, TMPRSS12, LTK, MRPL28, C20orf202, CMC4, AJM1,
DNAJC5G, CD163, ERICH3, SHISA8, NUGGC, PDIA6, CEND1, FERMT3, SPATA46, A1CF, TMEM18, CCNB3, GGN, PRR35, RNF113B, ETDA, FKBP11, MBOAT4, CDH19, TEAD3, SDR42E1, YWHAB, ANKRD2, PTPN12
